Organism: Homo sapiens
Source: Harmonizome dataset Carcinogenome Chemical Perturbation Carcinogenicity Signatures
Set type: small molecule perturbation
Association: gene-small molecule perturbation associations by differential expression of gene following small molecule perturbation
Measurement: gene expression by L1000 assay

Increased expression (25):
NUDT9 PRKCH PNKP ABCC5 UBQLN2 CBR3 E2F2 RPP38 TLR4 GATA3 RRS1 SSBP2 MLLT11 TIPARP ADAT1 EPHA3 NOSIP PKN1 GADD45A CCNF PLA1A CCP110 IKBKE SRC CTC1

Decreased expression (30):
- ADI1 (acireductone dioxygenase 1)
- LDHD (lactate dehydrogenase D)
- POLR2I (RNA polymerase II subunit I)
- CASP7 (caspase 7)
- VAT1 (vesicle amine transport 1)
- ST6GALNAC2 (ST6 N-acetylgalactosaminide alpha-2,6-sialyltransferase 2)
- DHRS7 (dehydrogenase/reductase 7)
- ZW10 (zw10 kinetochore protein)
- EIF5 (eukaryotic translation initiation factor 5)
- GNAS (GNAS complex locus)
- LOC124907782 (dual specificity protein phosphatase 22)
- VDAC1 (voltage dependent anion channel 1)
- SNX11 (sorting nexin 11)
- OXA1L (OXA1L mitochondrial inner membrane insertase)
- ERC2 (ELKS/RAB6-interacting/CAST family member 2)
- CAPNS1 (calpain small subunit 1)
- TMEM147 (transmembrane protein 147)
- COX6B1 (cytochrome c oxidase subunit 6B1)
- CD83 (CD83 molecule)
- TBCB (tubulin folding cofactor B)
- FXYD1 (FXYD domain containing ion transport regulator 1)
- SLC17A9 (solute carrier family 17 member 9)
- PDCD5 (programmed cell death 5)
- CDKN2C (cyclin dependent kinase inhibitor 2C)
- PGAM4 (phosphoglycerate mutase family member 4)
- ATF4 (activating transcription factor 4)
- NDUFB4 (NADH:ubiquinone oxidoreductase subunit B4)
- USP21 (ubiquitin specific peptidase 21)
- TIMP3 (TIMP metallopeptidase inhibitor 3)
- FHL2 (four and a half LIM domains 2)

Gene set: CRCGN011_HEPG2_24H:B19
gemfibrozil 40.2 um perturbation at 24 h in HEPG2 (Carcinogenome)
